Organism: Homo sapiens
Source: Enrichr library LINCS L1000 Chem Pert
Set type: genes differentially expressed after treatment with a drug or compound
Resource: https://clue.io/

Up-regulated or higher (147):
- ABCC3 (ATP binding cassette subfamily C member 3)
- ABCG1 (ATP binding cassette subfamily G member 1)
- ACTA2 (actin alpha 2, smooth muscle)
- ADO (2-aminoethanethiol dioxygenase)
- AKAP12 (A-kinase anchoring protein 12)
- ALDH5A1 (aldehyde dehydrogenase 5 family member A1)
- AMIGO2 (adhesion molecule with Ig like domain 2)
- ANXA3 (annexin A3)
- ATF4 (activating transcription factor 4)
- ATP9A (ATPase phospholipid transporting 9A)
- BAG1 (BAG cochaperone 1)
- BEX1 (brain expressed X-linked 1)
- C5AR1 (complement C5a receptor 1)
- CAMLG (calcium modulating ligand)
- CCL13 (C-C motif chemokine ligand 13)
- CCNB1IP1 (cyclin B1 interacting protein 1)
- CCNG2 (cyclin G2)
- CD55 (CD55 molecule (Cromer blood group))
- CDK19 (cyclin dependent kinase 19)
- CDKN1C (cyclin dependent kinase inhibitor 1C)
- CIRBP (cold inducible RNA binding protein)
- CSGALNACT2 (chondroitin sulfate N-acetylgalactosaminyltransferase 2)
- CYP1B1 (cytochrome P450 family 1 subfamily B member 1)
- DAB2 (DAB adaptor protein 2)
- DNAJB2 (DnaJ heat shock protein family (Hsp40) member B2)
- DNAJC6 (DnaJ heat shock protein family (Hsp40) member C6)
- DUSP4 (dual specificity phosphatase 4)
- DUSP6 (dual specificity phosphatase 6)
- ECPAS (Ecm29 proteasome adaptor and scaffold)
- EGR2 (early growth response 2)
- EIF3A (eukaryotic translation initiation factor 3 subunit A)
- EIF4B (eukaryotic translation initiation factor 4B)
- EPAS1 (endothelial PAS domain protein 1)
- FAM50A (family with sequence similarity 50 member A)
- FBN1 (fibrillin 1)
- FHL2 (four and a half LIM domains 2)
- FNBP1 (formin binding protein 1)
- FNTA (farnesyltransferase, CAAX box, subunit alpha)
- FSTL3 (follistatin like 3)
- GAB2 (GRB2 associated binding protein 2)
- GABARAPL1 (GABA type A receptor associated protein like 1)
- GADD45A (growth arrest and DNA damage inducible alpha)
- GADD45B (growth arrest and DNA damage inducible beta)
- GALC (galactosylceramidase)
- GATAD1 (GATA zinc finger domain containing 1)
- GDPD5 (glycerophosphodiester phosphodiesterase domain containing 5)
- GOLGA8A (golgin A8 family member A)
- GOLGA8B (golgin A8 family member B)
- GOLGA8H (golgin A8 family member H)
- GPR137B (G protein-coupled receptor 137B)
- GSN (gelsolin)
- H2AC25 (H2A clustered histone 25)
- HBP1 (HMG-box transcription factor 1)
- HLA-E (major histocompatibility complex, class I, E)
- HNMT (histamine N-methyltransferase)
- HSP90AB1 (heat shock protein 90 alpha family class B member 1)
- IFITM1 (interferon induced transmembrane protein 1)
- IGBP1 (immunoglobulin binding protein 1)
- IGFBP7 (insulin like growth factor binding protein 7)
- IMPDH2 (inosine monophosphate dehydrogenase 2)
- INHBA (inhibin subunit beta A)
- INSM1 (INSM transcriptional repressor 1)
- IRS2 (insulin receptor substrate 2)
- ISG15 (ISG15 ubiquitin like modifier)
- ITGBL1 (integrin subunit beta like 1)
- KCNN4 (potassium calcium-activated channel subfamily N member 4)
- KDM3A (lysine demethylase 3A)
- KLF7 (KLF transcription factor 7)
- KRT7 (keratin 7)
- LAMC2 (laminin subunit gamma 2)
- LDOC1 (LDOC1 regulator of NFKB signaling)
- LETMD1 (LETM1 domain containing 1)
- LGALS3 (galectin 3)
- LIMCH1 (LIM and calponin homology domains 1)
- LOX (lysyl oxidase)
- LXN (latexin)
- MAF (MAF bZIP transcription factor)
- MAFF (MAF bZIP transcription factor F)
- MARCKS (myristoylated alanine rich protein kinase C substrate)
- MGLL (monoglyceride lipase)
- MICAL2 (microtubule associated monooxygenase, calponin and LIM domain containing 2)
- MLF1 (myeloid leukemia factor 1)
- MT2A (metallothionein 2A)
- MTMR11 (myotubularin related protein 11)
- MXI1 (MAX interactor 1, dimerization protein)
- NCOA3 (nuclear receptor coactivator 3)
- NDRG1 (N-myc downstream regulated 1)
- NOP53 (NOP53 ribosome biogenesis factor)
- NPC1 (NPC intracellular cholesterol transporter 1)
- NPC2 (NPC intracellular cholesterol transporter 2)
- NPIPA1 (nuclear pore complex interacting protein family member A1)
- NR4A3 (nuclear receptor subfamily 4 group A member 3)
- OPTN (optineurin)
- PABPC4 (poly(A) binding protein cytoplasmic 4)
- PAPSS2 (3'-phosphoadenosine 5'-phosphosulfate synthase 2)
- PARP6 (poly(ADP-ribose) polymerase family member 6)
- PAWR (pro-apoptotic WT1 regulator)
- PDGFC (platelet derived growth factor C)
- PDLIM5 (PDZ and LIM domain 5)
- PGLS (6-phosphogluconolactonase)
- PHYH (phytanoyl-CoA 2-hydroxylase)
- PKD1P1 (polycystin 1, transient receptor potential channel interacting pseudogene 1)
- PLAAT3 (phospholipase A and acyltransferase 3)
- PMEPA1 (prostate transmembrane protein, androgen induced 1)
- POSTN (periostin)
- PPFIBP2 (PPFIB scaffold protein 2)
- RAB32 (RAB32, member RAS oncogene family)
- RAB9A (RAB9A, member RAS oncogene family)
- RARRES1 (retinoic acid receptor responder 1)
- RASSF2 (Ras association domain family member 2)
- RELB (RELB proto-oncogene, NF-kB subunit)
- RIOK3 (RIO kinase 3)
- RPS6KA2 (ribosomal protein S6 kinase A2)
- RRAGC (Ras related GTP binding C)
- RSRP1 (arginine and serine rich protein 1)
- RTN2 (reticulon 2)
- SERPINB6 (serpin family B member 6)
- SERPINE1 (serpin family E member 1)
- SLC16A6 (solute carrier family 16 member 6)
- SNHG32 (small nucleolar RNA host gene 32)
- SPAG9 (sperm associated antigen 9)
- SPATA20 (spermatogenesis associated 20)
- SPOCK1 (SPARC (osteonectin), cwcv and kazal like domains proteoglycan 1)
- STAT5B (signal transducer and activator of transcription 5B)
- STK38L (serine/threonine kinase 38 like)
- STX1A (syntaxin 1A)
- STXBP1 (syntaxin binding protein 1)
- SULF1 (sulfatase 1)
- SWAP70 (switching B cell complex subunit SWAP70)
- TAF1D (TATA-box binding protein associated factor, RNA polymerase I subunit D)
- TFPI2 (tissue factor pathway inhibitor 2)
- TGM2 (transglutaminase 2)
- TIMP1 (TIMP metallopeptidase inhibitor 1)
- TIPARP (TCDD inducible poly(ADP-ribose) polymerase)
- TPM1 (tropomyosin 1)
- TPP1 (tripeptidyl peptidase 1)
- TRAPPC6A (trafficking protein particle complex subunit 6A)
- TXNIP (thioredoxin interacting protein)
- UAP1L1 (UDP-N-acetylglucosamine pyrophosphorylase 1 like 1)
- VAT1 (vesicle amine transport 1)
- VCAN (versican)
- VDAC1 (voltage dependent anion channel 1)
- VEGFA (vascular endothelial growth factor A)
- VPS13C (vacuolar protein sorting 13 homolog C)
- WDR45 (WD repeat domain 45)
- ZC2HC1A (zinc finger C2HC-type containing 1A)
- ZEB2 (zinc finger E-box binding homeobox 2)

Down-regulated or lower (164):
AKR1B10 AKR1C1 AKR1C2 ALDH3A1 AQP3 ASF1B ASPM ATAD2 AURKA AURKB BCHE BIRC5 BLNK BRCA1 BUB1 CARHSP1 CCNA2 CCND1 CCND3 CCNF CDC25A CDC6 CDC7 CDCA3 CDK1
CDK2 CDKN3 CENPA CENPN CENPU CEP55 CHEK2 CKS1B CSRP2 CSTA CXCL1 CYB5A DDC DHFR DLGAP5 DSCC1 DTL E2F8 ECT2 EIF4EBP1 EMP2 EPB41L2 ESPL1 ESR1 FANCI
FBXO5 FEN1 FGB FGFR3 FGFR4 FOXM1 GINS1 GINS2 GINS3 GINS4 GPX2 GPX3 GTSE1 H2AX HAT1 HBB HJURP HMGB2 HMMR IL1RN ITM2A KIF11 KIF14 KIF15 KIF18B
KIF20A KIF4A KRT13 KRT4 KRT5 KRT6A LBR LEF1 LIG1 LMNB1 LRIG1 LSM1 MAD2L1 MAP2K6 MCAM MCM10 MCM3 MCM4 MCM5 MCM6 MELK MFAP4 MKI67 MYBL2 MYCBP
NAT1 NCAPG NCAPG2 NCAPH NDC80 NEIL3 NEK2 NUDT1 NUSAP1 OIP5 ORC6 PBK PCLAF PDIA4 PHGDH PI3 PKP1 POLA2 POLE2 POLR3K POP5 PRC1 PRIM1 PSMD10 PTTG1
RACGAP1 RAD51 RAD51AP1 RAD54B RFC2 RFC3 RFC4 RFC5 RNASEH2A RPA3 RRM2 S100A8 S100A9 SDF2L1 SERPINB13 SHCBP1 SKP2 SMC2 SNRNP25 SPC25 SPRR1A SPRR3 SUB1 TACC3 TIMELESS
TK1 TMPO TOP2A TPX2 TRIP13 TSPAN13 TUBG1 TYMS UBE2C UGT2B28 USP1 VRK1 YKT6 ZWINT

Gene list: LJP006 A549 24H-torin-1-10
